Set: budesonide-2866
Species: Homo sapiens
Database: Harmonizome dataset CMAP Signatures of Differentially Expressed Genes for Small Molecules
Set type: small molecule perturbation
Association: gene-small molecule associations by differential expression of gene following small molecule perturbation
Measurement: gene expression by microarray

Increased expression (97):
MRPL41, GH2, PIK3CD, GRIK5, HOXA10, SLC7A11, ATM, ALDH6A1, GNL3L, MAPRE3, SHMT1, ATP8B1, XRCC2, RNFT1, GINS4, SHANK1, H4C1, RALGPS2, NCKIPSD, HLA-DMB, NEURL1, ZNF451, RAP2B, STIM1, CTBP2,
APPBP2, FBLN1, SEMA5A, CFHR4, DTNB, GYPB, ARTN, S100B, CROCC, NPY6RP, HCN4, MYCL, CACNA1G, CDKAL1, ZBTB7A, RBPMS, IFI6, ZNF230, AHSP, CDC42BPA, PLK3, YIF1B, PPFIBP2, TGM2, RNF125,
EGFR, KLHL25, HLA-DOA, CCDC71, MAU2, TMT1A, USP34, HSF1, CCR8, HFE, SPDEF, RUNX1, CDON, CABP5, ITGAL, SENP5, ZNF652, CALCR, SLC14A1, FGL1, FBXL18, H1-3, CAV2, ADORA1, NEDD4L,
IFIT5, ZBTB43, CD53, SPTBN1, TMEM63A, BMP8A, SLC52A1, ANP32A-IT1, NAIP, AGXT, CDK13, TBKBP1, ARC, RPL23AP32, SALL1, MXD1, FN1, ADCY2, BLTP3B, HTR3A, ZNF286A, PHF20

Decreased expression (98):
- TRPM4 (transient receptor potential cation channel subfamily M member 4)
- ATG16L1 (autophagy related 16 like 1)
- NAA15 (N-alpha-acetyltransferase 15, NatA auxiliary subunit)
- OAS3 (2'-5'-oligoadenylate synthetase 3)
- SCYL2 (SCY1 like pseudokinase 2)
- ARHGDIB (Rho GDP dissociation inhibitor beta)
- RTL10 (retrotransposon Gag like 10)
- SLC39A1 (solute carrier family 39 member 1)
- POLH (DNA polymerase eta)
- TANC2 (tetratricopeptide repeat, ankyrin repeat and coiled-coil containing 2)
- MTCP1 (mature T cell proliferation 1)
- PDIA3 (protein disulfide isomerase family A member 3)
- TARS2 (threonyl-tRNA synthetase 2, mitochondrial)
- YY2 (YY2 transcription factor)
- SLC9A2 (solute carrier family 9 member A2)
- PRKRIP1 (PRKR interacting protein 1)
- ISOC2 (isochorismatase domain containing 2)
- MBTPS2 (membrane bound transcription factor peptidase, site 2)
- MCOLN1 (mucolipin TRP cation channel 1)
- GTF2H4 (general transcription factor IIH subunit 4)
- ZBTB6 (zinc finger and BTB domain containing 6)
- QTRT1 (queuine tRNA-ribosyltransferase catalytic subunit 1)
- GTF3C5 (general transcription factor IIIC subunit 5)
- RASSF1 (Ras association domain family member 1)
- ZNF480 (zinc finger protein 480)
- DLST (dihydrolipoamide S-succinyltransferase)
- CCDC47 (coiled-coil domain containing 47)
- ZNF282 (zinc finger protein 282)
- MUL1 (mitochondrial E3 ubiquitin protein ligase 1)
- MGC12488
- TET3 (tet methylcytosine dioxygenase 3)
- C3 (complement C3)
- ADM (adrenomedullin)
- RNF167 (ring finger protein 167)
- TRMT13 (tRNA methyltransferase 13)
- PHGDH (phosphoglycerate dehydrogenase)
- NPM3 (nucleophosmin/nucleoplasmin 3)
- DGKE (diacylglycerol kinase epsilon)
- G6PD (glucose-6-phosphate dehydrogenase)
- LYPD3 (LY6/PLAUR domain containing 3)
- GMEB1 (glucocorticoid modulatory element binding protein 1)
- WDR46 (WD repeat domain 46)
- EPB41L5 (erythrocyte membrane protein band 4.1 like 5)
- SCML2 (Scm polycomb group protein like 2)
- RAC3 (Rac family small GTPase 3)
- KCTD20 (potassium channel tetramerization domain containing 20)
- KIFC1 (kinesin family member C1)
- MTERF4 (mitochondrial transcription termination factor 4)
- VCPIP1 (valosin containing protein interacting protein 1)
- MAP3K2 (mitogen-activated protein kinase kinase kinase 2)
- GNA13 (G protein subunit alpha 13)
- ZNF134 (zinc finger protein 134)
- DYNC2H1 (dynein cytoplasmic 2 heavy chain 1)
- RNF146 (ring finger protein 146)
- SPIN1 (spindlin 1)
- WDR4 (WDR4 tRNA N7-guanosine methyltransferase non-catalytic subunit)
- KITLG (KIT ligand)
- GPR143 (G protein-coupled receptor 143)
- RNF19A (ring finger protein 19A, RBR E3 ubiquitin protein ligase)
- STK16 (serine/threonine kinase 16)
- CCNL2 (cyclin L2)
- ARID3B (AT-rich interaction domain 3B)
- DYRK3 (dual specificity tyrosine phosphorylation regulated kinase 3)
- TRIM25 (tripartite motif containing 25)
- WDR91 (WD repeat domain 91)
- FKBP10 (FKBP prolyl isomerase 10)
- TEDC2 (tubulin epsilon and delta complex 2)
- TRAF4 (TNF receptor associated factor 4)
- PPP2R1A (protein phosphatase 2 scaffold subunit Aalpha)
- H3C2 (H3 clustered histone 2)
- GLCE (glucuronic acid epimerase)
- KLC2 (kinesin light chain 2)
- CHRM3 (cholinergic receptor muscarinic 3)
- SLC12A8 (solute carrier family 12 member 8)
- VPS39 (VPS39 subunit of HOPS complex)
- METTL16 (methyltransferase 16, RNA N6-adenosine)
- MVD (mevalonate diphosphate decarboxylase)
- SEC22A (SEC22 homolog A, vesicle trafficking protein)
- ETAA1 (ETAA1 activator of ATR kinase)
- ADAM15 (ADAM metallopeptidase domain 15)
- SEMA4C (semaphorin 4C)
- LZTS3 (leucine zipper tumor suppressor family member 3)
- MED15 (mediator complex subunit 15)
- STX1A (syntaxin 1A)
- CLCF1 (cardiotrophin like cytokine factor 1)
- HOXC6 (homeobox C6)
- TM6SF1 (transmembrane 6 superfamily member 1)
- HOXC10 (homeobox C10)
- FBXL6 (F-box and leucine rich repeat protein 6)
- RNF121 (ring finger protein 121)
- MECR (mitochondrial trans-2-enoyl-CoA reductase)
- LMBR1L (limb development membrane protein 1 like)
- NEAT1 (nuclear paraspeckle assembly transcript 1)
- GTF2I (general transcription factor IIi)
- NR1D2 (nuclear receptor subfamily 1 group D member 2)
- PEX26 (peroxisomal biogenesis factor 26)
- ASAP1-IT1 (ASAP1 intronic transcript 1)
- POLR1F (RNA polymerase I subunit F)
